Gene set: CZIB
Species: Homo sapiens
Database: Harmonizome dataset CM4AI KOLF21J CRISPRi Gene Perturbation Atlas
Description: CXXC motif containing zinc binding protein (NCBI Entrez Gene Database, 54987)
Set type: gene perturbation
Association: gene-gene perturbation associations by differential expression of gene A following perturbation of gene B
Measurement: gene expression by RNA-seq

Increased expression (260):
BHLHE40, BGN, MS4A12, GC, DYNAP, SAMD15, MIA, SAA4, GYS2, MAMDC4, THTPA, TNFRSF19, VIT, NECTIN4, OR13A1, DRD3, CLXN, TG, PCDHAC1, GPRC6A, IRF2-DT, CCNO, NOTUM, GNAT1, TRPM5,
GRAPL, KCNIP3, OR1L8, BSX, SLC35G5, SERPINE3, PROB1, DAPP1, SLC22A13, TUBB8, C19orf67, PF4V1, TAL2, KCNRG, KHDC3L, PSCA, LACTBL1, LOC102724877, BTBD16, PODN, NPR3, ZC2HC1B, TMEM52B, GPRC5D, ASCL1,
SPAG8, TMEM132C, OR56A5, MAS1, S100A3, OXT, ACAN, CRYAA, MPP4, IFNE, TAS2R43, CEACAM20, PCDHB8, LOC124900192, SRGN, FMOD, SLC2A2, TRIM31, SPATA22, CSAG1, LTF, STARD6, MPPED1, DUSP8, HBG2,
CES4A, LOC107986837, TEKTL1, CIMAP1B, CFAP97D2, CTXND1, CCDC197, GSTT4, G6PC1, SLURP2, SBSN, CACNG2, GJD2, MS4A6E, GJA3, PLEKHG7, ENPP6, INHBB, TNFRSF13B, HTR6, COLEC10, TNFRSF6B, FOXD1, PRB4, RHOXF2,
KCNT1, C1QL2, AWAT2, AWAT1, IL6, C1orf162, CD79A, CD48, PTGDR2, UGT1A1, MLC1, S100Z, MAB21L3, PDK4, PCDHGA2, WNT7B, TEKT5, TEX19, PPP1R14D, SIRPG, PTPN20, PSKH2, IL36R, PTGIR, CYP1A1,
CWH43, IL21R, HAVCR1, NPHS2, TCP11X2, CLEC4D, CBX8, STIM2, AICDA, MXRA8, UBXN10, ALDH3A1, KCNA2, LAMB3, GBX2, WNT6, CLEC18B, TEX29, SLC17A3, HIGD2B, DND1, ARL13A, OR52N5, RBM24, NT5DC4,
C7orf33, AGAP2, B4GALNT2, VWF, RPGRIP1, BTG4, LST1, PRSS54, ACSM5, SLTM, CT55, CNTF, OR3A3, PRKACG, EBF2, KCNK9, GABRD, RUFY4, CCL27, CRYBB3, GPBAR1, ZNF541, CHRFAM7A, FZD1, ACKR2,
PPP5C, PABPC1L2A, PPM1M, FKBP2, KCMF1, CSNK2A2, MDGA1, ITGA11, SOD2, SIL1, CNOT12, GJD3, ERI2, KLHDC10, NCAPH2, TRAF3, ASXL1, FAM162A, CERS4, MBTPS1, GPR176, FAM219A, OR14A2, PLIN4, EPSTI1,
PRH2, ACBD3, MYCT1, GABRR3, CYP26A1, ZNG1F, ULBP3, PCDH20, ERICH6B, DCTN6, OOEP, SMIM7, FBP1, ADRA2C, CIP2A, NBPF8, AP3M1, TSPAN17, NOMO1, XPO7, STRC, RUNX1, SH3PXD2B, MAP3K19, GARRE1,
MARCHF5, AFF3, SS18, GNA14, AXL, SUMF1, LTO1, OTUD3, XPO1, JMJD7, ANTXR2, CARHSP1, YIF1A, PLAT, PDE1C, SSRP1, DNAJC24, TIPARP, NAV2, PLA2G15, ALKBH6, REEP4, IMP3, SPINDOC, WDTC1,
SUGP2, ZFPM1, DMPK, ENPP2, PRKD1, NEK1, JAK1, NUFIP1, FANCM, ID1

Decreased expression (122):
- RPH3A (rabphilin 3A)
- LEF1 (lymphoid enhancer binding factor 1)
- ZNF792 (zinc finger protein 792)
- KCNA3 (potassium voltage-gated channel subfamily A member 3)
- HTR3E (5-hydroxytryptamine receptor 3E)
- CORT (cortistatin)
- ANKRD61 (ankyrin repeat domain 61)
- REP15 (RAB15 effector protein)
- LIPT2-AS1 (LIPT2 antisense RNA 1)
- PLCXD3 (phosphatidylinositol specific phospholipase C X domain containing 3)
- SUN3 (Sad1 and UNC84 domain containing 3)
- MYRFL (myelin regulatory factor like)
- CPB2 (carboxypeptidase B2)
- ANXA1 (annexin A1)
- RASAL3 (RAS protein activator like 3)
- ACVRL1 (activin A receptor like type 1)
- C1orf174 (chromosome 1 open reading frame 174)
- GAD2 (glutamate decarboxylase 2)
- SFXN3 (sideroflexin 3)
- PLA2G2A (phospholipase A2 group IIA)
- DLEC1 (DLEC1 cilia and flagella associated protein)
- CNGB1 (cyclic nucleotide gated channel subunit beta 1)
- DUSP15 (dual specificity phosphatase 15)
- HSD17B1 (hydroxysteroid 17-beta dehydrogenase 1)
- PLA2G2C (phospholipase A2 group IIC)
- COL15A1 (collagen type XV alpha 1 chain)
- ZNF726 (zinc finger protein 726)
- INHBC (inhibin subunit beta C)
- ENTPD8 (ectonucleoside triphosphate diphosphohydrolase 8)
- TBX22 (T-box transcription factor 22)
- TBX10 (T-box transcription factor 10)
- OR2T8 (olfactory receptor family 2 subfamily T member 8)
- NAT10 (N-acetyltransferase 10)
- EXOC3L2 (exocyst complex component 3 like 2)
- BMP1 (bone morphogenetic protein 1)
- ALDH1A3 (aldehyde dehydrogenase 1 family member A3)
- ZC4H2 (zinc finger C4H2-type containing)
- PSTPIP1 (proline-serine-threonine phosphatase interacting protein 1)
- IMMT (inner membrane mitochondrial protein)
- CBS (cystathionine beta-synthase)
- SLU7 (spliceosome associated SLU7)
- GAPDH (glyceraldehyde-3-phosphate dehydrogenase)
- SGCZ (sarcoglycan zeta)
- AMBRA1 (autophagy and beclin 1 regulator 1)
- DOCK6 (dedicator of cytokinesis 6)
- SUV39H2 (SUV39H2 histone lysine methyltransferase)
- FCSK (fucose kinase)
- TM4SF18 (transmembrane 4 L six family member 18)
- TMEM107 (transmembrane protein 107)
- XPNPEP3 (X-prolyl aminopeptidase 3)
- BAG4 (BAG cochaperone 4)
- ZFAT (zinc finger and AT-hook domain containing)
- PTTG1 (PTTG1 regulator of sister chromatid separation, securin)
- SYNJ2BP (synaptojanin 2 binding protein)
- PANK3 (pantothenate kinase 3)
- BHLHE41 (basic helix-loop-helix family member e41)
- PHACTR4 (phosphatase and actin regulator 4)
- ZNF697 (zinc finger protein 697)
- NUTM2E (NUT family member 2E)
- PPP1R42 (protein phosphatase 1 regulatory subunit 42)
- RAN (RAN, member RAS oncogene family)
- CLDN4 (claudin 4)
- TFIP11 (tuftelin interacting protein 11)
- MC1R (melanocortin 1 receptor)
- HLA-A (major histocompatibility complex, class I, A)
- RPS3A (ribosomal protein S3A)
- CHUK (component of inhibitor of nuclear factor kappa B kinase complex)
- EVI5 (ecotropic viral integration site 5)
- MCUB (mitochondrial calcium uniporter dominant negative subunit beta)
- PSMB1 (proteasome 20S subunit beta 1)
- CYB5B (cytochrome b5 type B)
- USP18 (ubiquitin specific peptidase 18)
- TMEM127 (transmembrane protein 127)
- SPAG4 (sperm associated antigen 4)
- SLC16A8 (solute carrier family 16 member 8)
- SYCP3 (synaptonemal complex protein 3)
- POU3F4 (POU class 3 homeobox 4)
- VSTM2A (V-set and transmembrane domain containing 2A)
- CA7 (carbonic anhydrase 7)
- SNPH (syntaphilin)
- ABLIM2 (actin binding LIM protein family member 2)
- CASP9 (caspase 9)
- RFK (riboflavin kinase)
- MAP3K13 (mitogen-activated protein kinase kinase kinase 13)
- SEM1 (SEM1 26S proteasome subunit)
- PRKAB1 (protein kinase AMP-activated non-catalytic subunit beta 1)
- CNGB3 (cyclic nucleotide gated channel subunit beta 3)
- CELF4 (CUGBP Elav-like family member 4)
- NOP16 (NOP16 nucleolar protein)
- SKI (SKI proto-oncogene)
- HLA-G (major histocompatibility complex, class I, G)
- RNLS (renalase, FAD dependent amine oxidase)
- VIPR1 (vasoactive intestinal peptide receptor 1)
- SLC30A7 (solute carrier family 30 member 7)
- RPS14 (ribosomal protein S14)
- ARAF (A-Raf proto-oncogene, serine/threonine kinase)
- NOSTRIN (nitric oxide synthase trafficking)
- ANO2 (anoctamin 2)
- ZNF770 (zinc finger protein 770)
- LDB2 (LIM domain binding 2)
- HDAC8 (histone deacetylase 8)
- SIX4 (SIX homeobox 4)
- RMDN2 (regulator of microtubule dynamics 2)
- MAP9 (microtubule associated protein 9)
- HTATIP2 (HIV-1 Tat interactive protein 2)
- WIPF3 (WAS/WASL interacting protein family member 3)
- ARHGAP4 (Rho GTPase activating protein 4)
- PODXL (podocalyxin like)
- NKAIN4 (sodium/potassium transporting ATPase interacting 4)
- ATG14 (autophagy related 14)
- SPATA20 (spermatogenesis associated 20)
- IL27RA (interleukin 27 receptor subunit alpha)
- ARL17A (ARF like GTPase 17A)
- HRAS (HRas proto-oncogene, GTPase)
- MRPS15 (mitochondrial ribosomal protein S15)
- PCDHB5 (protocadherin beta 5)
- FAM227A (family with sequence similarity 227 member A)
- PTPRG (protein tyrosine phosphatase receptor type G)
- TELO2 (telomere maintenance 2)
- ATP13A2 (ATPase cation transporting 13A2)
- SETX (senataxin)
- NHLH2 (nescient helix-loop-helix 2)
